Verteporfin_LS 180
Homo sapiens, Harmonizome dataset Tahoe Therapeutics Tahoe 100M Perturbation Atlas

Verteporfin perturbation in LS 180 cell line (Tahoe Therapeutics)

Set type: drug perturbation
Association: gene-drug perturbation associations by differential expression of gene following drug perturbation
Measurement: gene expression by RNA-seq

Increased expression (100):
- MUC6 (mucin 6, oligomeric mucus/gel-forming (gene/pseudogene))
- P4HB (prolyl 4-hydroxylase subunit beta)
- TNS4 (tensin 4)
- GOLGA4 (golgin A4)
- HSP90AB1 (heat shock protein 90 alpha family class B member 1)
- TXNIP (thioredoxin interacting protein)
- FAT1 (FAT atypical cadherin 1)
- FAM13A (family with sequence similarity 13 member A)
- DSPP (dentin sialophosphoprotein)
- TMF1 (TATA element modulatory factor 1)
- MUC5AC (mucin 5AC, oligomeric mucus/gel-forming)
- UBA6 (ubiquitin like modifier activating enzyme 6)
- KIF5B (kinesin family member 5B)
- NDRG1 (N-myc downstream regulated 1)
- SLC2A1 (solute carrier family 2 member 1)
- EHF (ETS homologous factor)
- CENPF (centromere protein F)
- FOS (Fos proto-oncogene, AP-1 transcription factor subunit)
- DSCAM (DS cell adhesion molecule)
- DDIT4 (DNA damage inducible transcript 4)
- TPM3 (tropomyosin 3)
- ESYT2 (extended synaptotagmin 2)
- HNRNPA1 (heterogeneous nuclear ribonucleoprotein A1)
- SRP54 (signal recognition particle 54)
- EEF1A1 (eukaryotic translation elongation factor 1 alpha 1)
- RPS2 (ribosomal protein S2)
- P4HA1 (prolyl 4-hydroxylase subunit alpha 1)
- ZNF292 (zinc finger protein 292)
- SRRM1 (serine and arginine repetitive matrix 1)
- BMP4 (bone morphogenetic protein 4)
- EIF3A (eukaryotic translation initiation factor 3 subunit A)
- ACBD3 (acyl-CoA binding domain containing 3)
- PNN (pinin, desmosome associated protein)
- DERA (deoxyribose-phosphate aldolase)
- YBX1 (Y-box binding protein 1)
- GPA33 (glycoprotein A33)
- RBM39 (RNA binding motif protein 39)
- MLEC (malectin)
- FOSL1 (FOS like 1, AP-1 transcription factor subunit)
- FHIP1A (FHF complex subunit HOOK interacting protein 1A)
- DSG2 (desmoglein 2)
- EPRS1 (glutamyl-prolyl-tRNA synthetase 1)
- EIF4G1 (eukaryotic translation initiation factor 4 gamma 1)
- PHLDA1 (pleckstrin homology like domain family A member 1)
- RSRC2 (arginine and serine rich coiled-coil 2)
- EZR (ezrin)
- NBAS (NBAS subunit of NRZ tethering complex)
- HMGB2 (high mobility group box 2)
- HMGA1 (high mobility group AT-hook 1)
- GOLGA2 (golgin A2)
- SCFD1 (sec1 family domain containing 1)
- EXOC1 (exocyst complex component 1)
- LMAN1 (lectin, mannose binding 1)
- BIRC6 (baculoviral IAP repeat containing 6)
- UACA (uveal autoantigen with coiled-coil domains and ankyrin repeats)
- DGKD (diacylglycerol kinase delta)
- MBNL2 (muscleblind like splicing regulator 2)
- HADHA (hydroxyacyl-CoA dehydrogenase trifunctional multienzyme complex subunit alpha)
- AKAP9 (A-kinase anchoring protein 9)
- LRRC1 (leucine rich repeat containing 1)
- KCNK1 (potassium two pore domain channel subfamily K member 1)
- BNIP3L (BCL2 interacting protein 3 like)
- CSNK1A1 (casein kinase 1 alpha 1)
- NPM1 (nucleophosmin 1)
- PRP4K (pre-mRNA processing factor kinase PRP4K)
- ARID4B (AT-rich interaction domain 4B)
- SUCO (SUN domain containing ossification factor)
- BNIP3 (BCL2 interacting protein 3)
- TLN1 (talin 1)
- KDELR1 (KDEL endoplasmic reticulum protein retention receptor 1)
- SLK (STE20 like kinase)
- NCOR1 (nuclear receptor corepressor 1)
- AP2B1 (adaptor related protein complex 2 subunit beta 1)
- ABHD17C (abhydrolase domain containing 17C, depalmitoylase)
- MON2 (MON2 regulator of endosome-to-Golgi trafficking)
- PLEK2 (pleckstrin 2)
- PRRC2C (proline rich coiled-coil 2C)
- ABHD2 (abhydrolase domain containing 2, acylglycerol lipase)
- EIF4B (eukaryotic translation initiation factor 4B)
- B3GNT5 (UDP-GlcNAc:betaGal beta-1,3-N-acetylglucosaminyltransferase 5)
- KLF3 (KLF transcription factor 3)
- DUSP4 (dual specificity phosphatase 4)
- SNX13 (sorting nexin 13)
- RNMT (RNA guanine-7 methyltransferase)
- AFF4 (ALF transcription elongation factor 4)
- GIGYF2 (GRB10 interacting GYF protein 2)
- YTHDC1 (YTH N6-methyladenosine RNA binding protein C1)
- MDM2 (MDM2 proto-oncogene)
- HSD17B12 (hydroxysteroid 17-beta dehydrogenase 12)
- KDM2A (lysine demethylase 2A)
- PPIG (peptidylprolyl isomerase G)
- KIAA0040 (KIAA0040)
- ITPRID2 (ITPR interacting domain containing 2)
- FERMT1 (FERM domain containing kindlin 1)
- XPC (XPC complex subunit, DNA damage recognition and repair factor)
- EMP1 (epithelial membrane protein 1)
- PSME4 (proteasome activator subunit 4)
- ANP32E (acidic nuclear phosphoprotein 32 family member E)
- SLC35A3 (solute carrier family 35 member A3)
- TMA7 (translation machinery associated 7 homolog)

Decreased expression (100):
- GAPDH (glyceraldehyde-3-phosphate dehydrogenase)
- TPT1 (tumor protein, translationally-controlled 1)
- PTMA (prothymosin alpha)
- TMSB10 (thymosin beta 10)
- RPL35A (ribosomal protein L35a)
- ACTG1 (actin gamma 1)
- SLC12A2 (solute carrier family 12 member 2)
- GMDS (GDP-mannose 4,6-dehydratase)
- RPS8 (ribosomal protein S8)
- RPS6 (ribosomal protein S6)
- RPLP1 (ribosomal protein lateral stalk subunit P1)
- VCL (vinculin)
- RPL34 (ribosomal protein L34)
- RPS24 (ribosomal protein S24)
- RPS23 (ribosomal protein S23)
- ATP1B1 (ATPase Na+/K+ transporting subunit beta 1)
- ONECUT3 (one cut homeobox 3)
- CD55 (CD55 molecule (Cromer blood group))
- RPL31 (ribosomal protein L31)
- FTL (ferritin light chain)
- RPLP2 (ribosomal protein lateral stalk subunit P2)
- RPS29 (ribosomal protein S29)
- RPS27A (ribosomal protein S27a)
- RPS25 (ribosomal protein S25)
- RPS13 (ribosomal protein S13)
- S100A10 (S100 calcium binding protein A10)
- AHNAK (AHNAK nucleoprotein)
- PKM (pyruvate kinase M1/2)
- EXT1 (exostosin glycosyltransferase 1)
- MT2A (metallothionein 2A)
- RPS11 (ribosomal protein S11)
- NPSR1 (neuropeptide S receptor 1)
- RPS19 (ribosomal protein S19)
- RPL8 (ribosomal protein L8)
- RPL9 (ribosomal protein L9)
- RPL7A (ribosomal protein L7a)
- MYO1E (myosin IE)
- RPL19 (ribosomal protein L19)
- IER3 (immediate early response 3)
- GPHN (gephyrin)
- HSP90B1 (heat shock protein 90 beta family member 1)
- FHIT (fragile histidine triad diadenosine triphosphatase)
- RPS21 (ribosomal protein S21)
- PABPC1 (poly(A) binding protein cytoplasmic 1)
- RPL23 (ribosomal protein L23)
- RPLP0 (ribosomal protein lateral stalk subunit P0)
- RPL37A (ribosomal protein L37a)
- ALCAM (activated leukocyte cell adhesion molecule)
- NALF1 (NALCN channel auxiliary factor 1)
- RPL28 (ribosomal protein L28)
- IMMP2L (inner mitochondrial membrane peptidase subunit 2)
- RPL12 (ribosomal protein L12)
- RPL27A (ribosomal protein L27a)
- RPL38 (ribosomal protein L38)
- PTPRK (protein tyrosine phosphatase receptor type K)
- RPL32 (ribosomal protein L32)
- S100A9 (S100 calcium binding protein A9)
- SMYD3 (SET and MYND domain containing 3)
- RPS15 (ribosomal protein S15)
- RPS14 (ribosomal protein S14)
- PGK1 (phosphoglycerate kinase 1)
- PDE4D (phosphodiesterase 4D)
- FBXO11 (F-box protein 11)
- B2M (beta-2-microglobulin)
- RPL36 (ribosomal protein L36)
- RPL5 (ribosomal protein L5)
- RPS5 (ribosomal protein S5)
- AGR2 (anterior gradient 2, protein disulphide isomerase family member)
- RPL36A (ribosomal protein L36a)
- RPL11 (ribosomal protein L11)
- TPM4 (tropomyosin 4)
- S100A6 (S100 calcium binding protein A6)
- CEMIP (cell migration inducing hyaluronidase 1)
- UQCRB (ubiquinol-cytochrome c reductase binding protein)
- RPL15 (ribosomal protein L15)
- DEK (DEK proto-oncogene)
- UBC (ubiquitin C)
- SLC7A11 (solute carrier family 7 member 11)
- TFF1 (trefoil factor 1)
- MAML3 (mastermind like transcriptional coactivator 3)
- RPS10 (ribosomal protein S10)
- RPS16 (ribosomal protein S16)
- CCSER1 (coiled-coil serine rich protein 1)
- ACTN4 (actinin alpha 4)
- DIAPH2 (diaphanous related formin 2)
- KPNB1 (karyopherin subunit beta 1)
- RPS12 (ribosomal protein S12)
- POTEF (POTE ankyrin domain family member F)
- YWHAB (tyrosine 3-monooxygenase/tryptophan 5-monooxygenase activation protein beta)
- EPS8 (EGFR pathway substrate 8, signaling adaptor)
- ZBTB20 (zinc finger and BTB domain containing 20)
- AGAP1 (ArfGAP with GTPase domain, ankyrin repeat and PH domain 1)
- CALM1 (calmodulin 1)
- KRT8 (keratin 8)
- HNRNPH1 (heterogeneous nuclear ribonucleoprotein H1)
- RPS17 (ribosomal protein S17)
- MYH14 (myosin heavy chain 14)
- EIF1 (eukaryotic translation initiation factor 1)
- RPS27 (ribosomal protein S27)
- MYO1D (myosin ID)
